Organism: Homo sapiens
Source: Harmonizome dataset CM4AI KOLF21J CRISPRi Gene Perturbation Atlas
Set type: gene perturbation
Association: gene-gene perturbation associations by differential expression of gene A following perturbation of gene B
Measurement: gene expression by RNA-seq

Increased expression (262):
AKR1C2, GUCY2D, ERICH3, RAB8B, ACTL8, CSAG3, PCDHA6, POMC, RPS17, ICAM2, LCN10, IL17D, CCR3, SH2D6, TOMM20L, PSKH2, DRP2, B3GNT8, CIMIP3, TBC1D28, LRRN4, SYT5, GRPEL1, EBF2, RFX6,
CIMAP1B, C2orf80, RPS21-DT, RHEX, TOR1AIP2, ZNF492, BSND, SLC5A1, CABP4, SLC6A7, PCDHB8, COQ10A, GNLY, IGFL3, AKR7L, EXO1, SLC46A2, ADGRE3, LIPH, COLEC11, TMEM244, MBLAC1, RFPL3, CA4, GUCY2F,
GNAT3, B3GALNT2, OR1L6, EDDM3A, PGAM4, CRX, CD69, SLC39A6, TAL1, PLXNB3, EYS, PNMA3, UMOD, OR10A5, TNFSF13, CCL5, UCP1, FOLR2, UBE2V1, SHCBP1L, CRH, DNAJC5B, CSNK2A2IP, C20orf202, ANO3,
ABCC11, KLB, C3orf38, ASB5, ASB4, MYPN, WNT16, GPR37L1, ARMCX5-GPRASP2, ACER1, LTB4R2, MACO1, LY6S-AS1, LINC02268, C1orf232, H4C4, AKAIN1, GLYATL1B, SEPTIN12, GARIN5B, C1QTNF12, VEGFD, TLE7, TRIM49C, GATA5,
CLEC6A, LIPK, NKX3-1, NKX3-2, SPDYE5, CES2, NSMCE2, COL19A1, SLCO1B3, FOLR1, CST11, PDE6C, TMIE, MBD6, PTGDR2, FOXI2, PRR18, GLP2R, C1QL3, TBX5, HSPB6, GDF10, TLR8, IDO2, CBLN3,
CD79A, LRRD1, LONRF3, DMTN, CAMK2B, SCT, ADAM7, SCRN3, ABTB1, SLC11A1, CBX5, MAMLD1, ALDH3B2, GABRR1, CGB7, KAZALD1, FAM163A, PDCD1, GPR50, GABRD, KRT17, DYTN, NGB, MR1, NXNL1,
BTNL9, S100Z, UBE3D, TLR10, ODF4, CAGE1, SLC38A3, RGS8, TMPPE, RAB6C, GPR146, SERPINB5, SERPINB2, WNT10B, TTC22, DRC1, PDK4, NCR3, FANCG, PCDHGA2, ALOXE3, GNA15, KCNN4, P2RX3, KLK15,
LRRC15, PTPN22, CFAP61, SIGLEC16, PENK, DMRTB1, LRRC61, AREG, NRGN, LANCL3, GCSAML, CALD1, C1GALT1C1L, IL33, IL37, GPRC5A, SLX1A, TGM3, RASEF, ZNF93, ADAMTS18, DDX20, PRDM12, RASSF1, LGALS2,
SURF1, SLC22A7, IL18R1, FAM9B, RNASE6, IL23R, TPRX1, GRM2, TMEM45B, CACNA2D4, FGF10, DUOXA1, CROCC2, KCNH8, MAPK11, PLGLB2, DMRTC2, RGN, MC5R, ACSM5, MARCHF2, FBXL7, SCHIP1, ALG8, AIG1,
SLC6A3, ISLR2, NPW, TMCC2, C14orf93, CCNJL, OAS3, COL20A1, RRH, CCDC62, C4orf50, DNAJC13, POLR3K, IL1RAPL2, STYX, AKR7A2, FAM216A, FBXW11, PPARA, CFAP70, MYLK3, ACTR8, SPIN1, ZNF333, PRMT2,
PAK1, MPDZ, ARHGAP20, NELFB, RGS3, P4HA3, CEP250, PRUNE2, TSKS, ADCK5, ACSL4, RGS6

Decreased expression (113):
ALKBH2, RTN2, NACA, TMEM213, DEPDC1, HAPLN2, PARS2, ACAN, DAND5, ERGIC3, IGSF22, COL15A1, NWD1, CNTN2, CD34, P2RX7, C17orf78, CYP26A1, B4GALT3, THY1, BRAF, MYLIP, ADIRF, DDX4, HTR2B,
LONRF2, FAM89B, LOC124902436, ITPRID1, GPRASP3, REX1BD, SDCBP2, PALLD, MRPL32, CFTR, ANXA11, FAM124B, IFIT2, SLFN12, OR2AG1, C1GALT1C1, GOSR2, SLC39A4, SPMIP9, FNDC8, YBX1, LRRC23, RAN, LRP2BP, MRPL11,
ANKS4B, MAPK4, LSMEM2, C2CD4D, GPR68, UBXN10, UPK1B, GOLGA8R, MB, ZNF835, KCNA3, BHMT, AGMO, CDKL1, COX6A2, CLRN1, ZC3H13, ANKRD65, NOG, CLTCL1, WDR48, SMAD1, DOCK11, BRD1, SSR3,
TAF8, PIN1, PPM1M, SIN3A, STAT3, RGS5, MARCHF9, FANCD2OS, OPA3, RPL10A, SCPEP1, PPP1R3F, ZFHX2, CLDND2, RRAGD, CHST7, UPF3B, GBA1, HS6ST1, NHS, ATP6V0B, CNTN1, JAG1, MAP2, ACRBP,
DLGAP5, CEP57L1, NPIPA7, SFRP4, C11orf42, MRPS35, ABRAXAS1, GAB1, ODAD3, FZD2, MIF4GD, KLHL42, PSME2

Gene list: OCRL
oculocerebrorenal syndrome of Lowe. This gene encodes a phosphatase enzyme that is involved in actin polymerization and is found in the trans-Golgi network. Mutations in this gene cause oculocerebrorenal syndrome of Lowe and also Dent disease. [provided by RefSeq, Jul 2008] (NCBI Entrez Gene Database, 4952)
